Organism: Homo sapiens
Source: Enrichr library Aging Perturbations from GEO
Set type: genes differentially expressed between older and younger samples
Resource: http://www.ncbi.nlm.nih.gov/geo/

Up-regulated or higher (368):
A2M-AS1, ABCA17P, ABCB10, ABHD10, ABI3BP, ACSM3, ACVR1, ACVR1C, ADAMTS1, ADGRG6, ADRB2, AHSP, AKAP19, ALDH1A1, ALYREF, AMIGO1, ANKRD20A2P, ANXA3, ARNT2, ASF1A, ASPA, ATP8B4, BAG3, BBS12, BMPR1B,
BPI, BRAT1, BTG1, C1orf226, C21orf91, C5AR1, CA1, CADPS2, CAMP, CCDC102A, CCDC22, CCDC42, CCNL1, CD37, CD69, CDC42-IT1, CDH7, CDKN2AIP, CEACAM8, CENPC, CFHR1, CH25H, CHL1-AS2, CHMP4C, CISH,
CKB, CLDN12, CLIC2, CLU, COLQ, CPLX1, CRHBP, CRISP3, CSF2RB, CYCS, CYSLTR1, CYYR1, DAPK1-IT1, DEFA3, DEFA4, DNAJA1, DNAJB2, DNM3, DUBR, DUSP2, DUSP6, EFNA1, EGR1, EID3, ELANE,
EMC2, EMCN, EPC2, ETFDH, EVI2B, EXOC8, F2RL1, FADD, FAM124B, FAM133A, FAM217B, FAM66D, FAT4, FBXO8, FCER1A, FEM1C, FIGN, FLJ00290, FOS, FPGT, FREM1, FRG1BP, FUT1, GBGT1, GCA,
GCSAM, GCSAML, GCSAML-AS1, GFI1B, GIN1, GIPC2, GMPR, GOLGA8A, GPC5, GPR137B, GPR146, GPR171, GPRASP1, GSTM5, GUCY1B1, GUSBP4, GVINP1, GZMA, GZMH, H1-2, H2AC19, H2AC6, H2AC7, H2BC21, H2BC4,
H2BC8, H3C10, HAPSTR1, HBA1, HBB, HBD, HBM, HCFC2, HCG4, HES1, HLA-DQA1, HLA-DRA, HOXA5, HSF5, HSPA1B, HSPB1, HYMAI, ICAM4, ID1, ID2B, IER2, IER3, IFIT1, IGIP, IL1B,
IL1R1, IL7R, ILF3-DT, IRF1, IRF2BPL, JKAMP, JUN, JUNB, KBTBD6, KBTBD7, KCNJ8, KCNK5, KCNN4, KCTD12, KIF21A, KIFAP3, KL, KLF5, KLHL21, KLRF1, KMO, LCN2, LEAP2, LEMD3, LEO1,
LINC00487, LINC00921, LINC00996, LINC01122, LOC100127972, LOC100128737, LOC100132147, LOC100133039, LOC100272216, LOC100286909, LOC100287426, LOC100288152, LOC100289297, LOC100505608, LOC100506082, LOC100506979, LOC100507100, LOC100507273, LOC100996579, LOC101927587, LOC114224, LOC284926, LOC285628, LOC286071, LOC728613,
LRIF1, LRRK2, LTF, LURAP1L, LY86, LY96, LYPD6B, LZTS3, MAL, MARS2, MCEE, MCEMP1, MED21, MEX3B, MINPP1, MIR101-1, MIR155HG, MIR181A2HG, MLKL, MMP15, MMP8, MMP9, MNDA, MRC1, MTARC2,
MTCP1, MYC, NAP1L2, NBPF1, NCF1, NEU1, NEURL1B, NFE2, NKIRAS1, NKX2-3, NPR2, NR3C2, NUFIP2, OLFM4, OR2W3, PANK4, PCAT6, PCDH17, PCDH9, PCDHGA4, PDZK1IP1, PEX12, PEX6, PGAP4, PGR,
PHETA2, PHF13, PHLDB2, PIBF1, PIM1, PLAG1, PLCB4, PLGLA, PNMA8A, POR, PPP1R3D, PPP2R2B, PRKG1, PRR16, PTGS1, PTGS2, PTPRG-AS1, PTX3, PUDP, PUS7L, QPCT, RAB24, RAB33A, RASGRP1, RBM18,
RESF1, RGS18, RMI1, RNASE3, RNASE4, RPAP2, RSRP1, RTN1, RTP4, RUNDC1, RYR3, S100A12, S100A8, S100A9, S1PR4, SCARNA2, SCN9A, SCYL2, SELENOM, SELP, SERPINI1, SGMS1, SHE, SIMC1, SLA,
SLC16A9, SLC19A2, SLC1A6, SLC35E2A, SLC40A1, SLITRK5, SMG8, SNHG5, SNORA28, SPIN4, ST6GAL2, ST8SIA4, STAT4, STEAP2, STON2, TAFA2, TBK1, TCEAL2, TCN1, TDRD5, TIPE2, TMEM200A, TMEM273, TNFSF10, TNFSF4,
TOB1, TOPORS, TPBG, TRHDE, TRHDE-AS1, TRIM13, TRIM16, TRIM35, TRMT13, TSPAN6, UMAD1, UPP1, VEGFC, VIP, VWDE, WIF1, XIRP2, XIST, YBEY, YRDC, ZBED8, ZFP36, ZFYVE21, ZNF112, ZNF189,
ZNF204P, ZNF217, ZNF22-AS1, ZNF222, ZNF223, ZNF225, ZNF232, ZNF253, ZNF256, ZNF322, ZNF420, ZNF485, ZNF610, ZNF792, ZNF804A, ZNF850, ZNRF3, ZSCAN31

Down-regulated or lower (232):
FAM24B, ABHD15, LIN28A, PROK2, LOC100510009, ST8SIA1, IFT57, CMTM2, COX5B, ADA2, ADAT2, MUSTN1, ZNF260, OLFML2A, CFAP263, CA2, PLPP6, LOC100506606, RPL23AP82, CDCA7, LOC283588, TUFT1, RBM20, C15orf40, OVOS2P,
TEC, KDM5D, GNG11, STMN1, LOC729839, TRBV27, LOC439911, STIL, ZNF34, ADA, ISG15, MIF-AS1, C10orf143, LOC100506935, FOXM1, LOC100133660, DERA, ZNF738, HPGDS, LOC642980, EPCAM, GOT1, FLT3, COPRS, LOC100130856,
NFIL3, DAND5, NDUFB2-AS1, SERINC5, TXLNGY, TMEM258, C12orf75, TMEM200B, UQCRQ, ITIH4, GRAMD1C, FBXO43, MALRD1, EZR, SPC25, TEKT2, TARP, PLEKHM2, LRRTM2, UMODL1, NINJ2, ZNF426, TPTE2P6, RASD1, UBE2E2,
PLGRKT, PXN-AS1, TSC22D1-AS1, APOBEC3B, KHDRBS3, HOXC6, LOC283683, AGBL2, TMSB15A, RNF125, MAMDC2, GNA15, PRTG, CCN2, LOC100287039, SPAG1, LOC202025, SMIM17, SPP1, CHEK2, PDCD5, PLAC8, COMMD1, EMP1, TRAPPC6B,
POU4F1, KLF8, HPGD, C1QTNF4, CTHRC1, LINC00400, HSD17B6, ZNF185, S100A10, PINLYP, LOC283335, CSRP2, ARRDC3, TMED6, SGK1, SDHAP2, TIGAR, ZNF334, USP9Y, SLIRP, ZNF57, ACP6, ALDH7A1, LOC100507557, RPL23AP32,
LOC100505481, ATOX1, RGPD1, ASAP2, RFC4, RAD51AP1, STAG3L4, LOC100505820, NUBPL, FLJ38379, ZNF674-AS1, RBM14-RBM4, SFXN3, SCARNA15, MLF1, RIOX1, CEL, HSPBAP1, ZDHHC11, MNS1, KHDC1, RAP2B, GUSBP15, RNF150, LINC01424,
PCIF1, NEMP2, ARL4C, BCO2, H2AC11, SPART-AS1, ZNF542P, SLFN13, ROBO1, LOC100510542, RPS4Y1, SPARC, GJA1, DTL, AREG, TUBB6, LOC100130429, LOC153577, LSP1, FOXC1, EPR1, IFT70A, SCML1, LOC100506856, RPS16P5,
C1orf54, TCAM1P, TNFAIP3, FAM229B, LOC100510495, GPR183, NMU, PPP1R16B, CXorf65, TP53I3, EEF1AKMT1, ZNF713, PJVK, LOC100507507, ABTB3, FAM224B, H2BW4P, WBP2NL, MYADM, SHISA2, PTGER2, LOC100287572, ZBED5-AS1, KLF6, ABCA13,
VMP1, SYAP1, HLA-DQB1, GLA, LOC100505501, SUGT1P1, ERV3-2, ZNF578, ST3GAL5, PRORSD1P, ATP2B1, TTTY15, PFN2, ACCS, DDX3Y, KIF4A, DENND4B, RILPL2, LOX, TRIM6, TSEN2, DBI, EIF1AY, ZNF436-AS1, SNORD89,
PDE4B, ZNF8, TRAM2-AS1, CRIP1, INAFM2, IGFBP7-AS1, RANBP17

Set: Human bone marrow-derived, hematopoietic stem cells (HSC) 25 years vs 75 years GDS3942 aging:87
Study: GDS3942
